Gene set: Slncr1 Over-Expression Melanoma A375 GSE77901 2
Species: Homo sapiens
Database: Enrichr library RNAseq Automatic GEO Signatures Human
Study: GSE77901
Set type: genes differentially expressed between conditions of a GEO RNA-seq study

Up-regulated or higher (250):
IFI30, AC010970.2, ATG9B, FKBP1A, MMP28, ANKRD1, XXBAC-BCX105D18.9, TXN, RIMBP3C, CABP4, MMP14, MINPP1, FABP5, SCG5, TUNAR, PMP22, CTD-2192J16.17, ZP3, STC1, WIPI1, TNFRSF1A, IL11, RP5-864K19.6, CFAP107, FAM89B,
SLCO6A1, AC254944.1, ASAH1, ZNF524, RNASEH1P2, BSCL2, CEBPZOS, CRIP1, PMEPA1, FZD1, TNFSF9, PCSK1, GPX3, STRADB, CH507-9B2.4, PIGK, H4C15, CLDN5, CHCHD10, KIF28P, MAL2, CTSC, S100A11, SIGIRR, RP11-463D19.2,
RAB5IF, MICOS10-NBL1, ANXA10, PYURF, CTD-2278I10.6, ICAM4, SHISA2, CTD-2021K4.1, PFKFB4, IL6, AC090498.1, RHOU, RPL7P1, BUB1B-PAK6, GLRX, SMOC1, PLA2G4B, SERPINB6, NEFL, GJB1, HNRNPA1L3, SERPINA3, MYPOP, ARL4C, TTC22,
S100P, ALDOC, LYSMD2, RRAD, FZD8, PCSK5, LYPD3, MXRA8, H3-3A, TRIM7, F8A3, SKINT1L, FTH1P15, TRAPPC5, BAMBI, CD151, ABHD17C, RP11-726G1.1, AKR1C2, SERPINE2, PTPRN, RP11-134F2.8, TMEM230, AKR1C1, TMEM187,
RP11-497H16.5, SMIM11B, ENDOG, LCN2, VMP1, MGST1, RP11-598P20.5, CTC-435M10.3, CD9, LAPTM4B, AKR1C3, IRX1, PERP, TFPI2, MRPS24, COPZ2, RPS28, SKA1, SFTPB, RIDA, IL24, NICN1, TSPAN13, RP4-583P15.15, MTMR9LP,
AGTRAP, NUBP2, MMP9, CNTN1, PCOLCE2, COL7A1, GALNT12, AL513122.2, IL1B, FLRT3, CALB2, CTSD, POLD4, PINK1, NPHP3-ACAD11, PSMB2, DKK1, USP44, SCOC, REEP6, CXCR5, ZDHHC12, RP11-122G18.7, CRIPT, ATP6V0A4,
AP003419.11, GLI4, AMIGO2, NPM1P40, RPL7AP6, MIF, ZACN, DPY19L1P1, CAVIN3, IFITM10, DNER, ATOX1, CDIPT, OVOS2P, ITGB7, CCN3, TBC1D7, HLA-DRA, CD55, NTAQ1, CXCL2, RP11-540D14.8, SLC14A1, AP000769.1, GMNN,
TMEM256, RTKN, RP11-651P23.4, LDHA, ANKHD1-EIF4EBP3, RPL23A, S100A6, RPL7P9, CST3, TFAP4, SLC44A3-AS1, RP11-87C12.2, PTGES, CT45A6, TEDC1, CSF2, JMJD7, NR4A1, LRRC45, CD74, PSENEN, FRAT2, RABAC1, NAA38, TPBG,
RGS16, MCMDC2, RP11-295K3.1, MARCKSL1, ARPC1B, S100A16, GCSH, HMGA2, KRABD2, RARRES2P8, AP002381.2, CLCF1, LSM5, RP11-641D5.1, CEMP1, FKBP2, VCX, PLAUR, RARRES2P4, CNIH1, NDUFB6, CXCL8, KYNU, NPIPB11, ITGB3BP,
TMEM238, FTH1, LLNLF-173C4.1, AS3MT, CTD-2574D22.6, AGTR1, AKR1B1, SH3BGRL, GSTT2B, DYNLT3, SEMA3B, TMEM9, IL13RA2, EPHX1, PYGB, HPF1, CLDN4, PET100, S1PR4, WNT9A, SRPX, MVP, TMEM158, ECE2, CKMT1B

Down-regulated or lower (250):
RASGRF1, BP-21264C1.1, RLF, TEF, ZNF699, PCLO, BEST1, RNF6, THUMPD2, H2AC6, ZMYM5, SYDE2, USP36, MX1, NFKB2, H3C14, NDUFC2-KCTD14, SMG1P1, TRAF1, H2BC21, ZNF112, NR1D1, RP11-438J1.1, ZNF197, MAP3K14,
LATS2, ACHE, CCDC174, REV3L, NFAT5, PDE4C, H2AC19, H1-2, GDAP1, CTH, OSGIN1, OTUD3, AJUBA, IL34, YJU2B, RP11-141C7.5, IFRD1, REL, CHD2, ATF3, ZNF217, NR1D2, PGM5P2, RP5-994D16.12, CH507-9B2.1,
NBPF26, CARS1, IL32, CPEB2, ALOXE3, IFIT1, ABL2, JUNB, PLK2, NUAK2, UAP1L1, COL5A3, PER2, CCDC181, EVI2A, NOVA2, CACNA1H, ZNF267, H2BC8, CPEB4, CCNT2, FSBP, PLA2G4C, NPPB, MMRN2,
TRIML2, THAP1, CT476828.21, H3C13, ZNF773, BSN, SNAPC1, PTBP2, OAS2, CCT6A2P, ADM2, CT476828.5, RP1-34B20.21, RP11-603B24.2, TET2, ARRDC3, CNOT4, AC096949.1, ASNSP1, ZNF654, NHLH2, SYNPO, ZBTB10, SLC25A25, TSPAN2,
H3C15, TET3, FAM13B, H4C14, TENT5B, NFKBIE, SLC38A9, CCNL1, UBN2, FNIP1, TOGARAM1, PIK3IP1, ZFHX3, KLF10, PRDM4, CLASRP, OAS3, REPS2, TUFT1, TUT7, PPARGC1A, NF1P8, LIMA1, NFX1, CIART,
PLCB4, ITGAM, BLTP3A, H2BC20P, ANKRD33B, TOPORS, PLD6, HIVEP2, PRKAB1, SYNE1, CNOT6LP1, CEP95, KLF4, E2F6P1, ZNF441, ATAD2B, ZNF222, CEP295, CD99P1, WHAMM, CSRNP1, LRBA, SMG1P3, INTS6, CD83,
ZNF79, ZFP69B, NEURL3, GFRA1, RIGI, TRANK1, CREBRF, CHAC1, ATOSA, SPX, RYR2, DUX4L4, ZNF184, NIPBL, COL17A1, EGR1, PPP1R15B, RSRC2, SLFN12, EGR2, KMT2C, ZNF484, ZBTB2, H2BC5, INHBE,
RBM15, CCT6A3P, RGPD2, CHGB, CYLD, PPM1D, RELB, IFIT3, CRY1, ZNF844, H3C6, ZNF697, CTTNBP2NL, ACTN2, ZNF764, CRY2, EDA2R, CLK4, FLCN, SETX, HDAC9, CREB5, ZNF460, HCFC2, DUSP8,
NOCT, RARRES2P2, H2BC26, ADNP2, XPC, ADIRF, DDB2, DBP, GRHL3, HLF, ZNF155, TSC22D2, PER1, BIRC3, KLF11, UIMC1, MMP19, H4C8, KCNT2, CTC-454I21.3, PER3, CFAP69, CDC14A, TMEM265, BTG2,
SYP, BHLHE41, ARRDC4, ZNF416, SLC7A11, TRMT13, H2BC18, TXNIP, ARHGEF28, STUM, CTD-3138B18.4, CNST, RPP38, PARP14, SMG1P5, ZNF45, DDIT3, AEN, CD22, LIG4, ZNF44, H3C10, YY1AP1, ANKRD12, H2AC11
